Silenced gene: PPP2R5B
Species: Homo sapiens
Database: CM4AI KOLF21J CRISPRi Gene Perturbation Atlas, Harmonizome

Up-regulated genes (234):
ABCA10, ABHD13, ACKR2, ACKR5, ACVRL1, ADAMDEC1, ADAT2, ADRB1, ADRB3, AGAP4, AGTR1, AKAP17A, AKR1C2, AKT3, ALDH8A1, ALG10B, AMN1, AMTN, ANAPC5, ANGPTL6, ASAH2, AWAT2, BMP3, BRWD1, BSND,
BSX, BTNL8, C11orf68, C17orf113, C4orf46, C9orf57, CA6, CALHM3, CARD18, CASP4, CATSPERZ, CCDC81, CD28, CD300LF, CENPA, CFAP157, CFAP70, CHRM4, CLCN1, CLDN22, CLDN24, CLEC7A, COPZ2, CRYBB3, CSAG1,
CSNK1E, CTXN2, CYP4F22, DDB2, DDI1, DES, DNAAF8, DPPA3, DYNLRB2, EDN3, EPX, ERVFRD-1, ESRRB, EVPLL, F2, FAM135B, FAM227B, FAM240C, FBXL12, FBXL15, FCGR2B, FGD2, FIMP1, FMO2, FOXF1,
FOXL2NB, FPR2, FRA10AC1, FSCN3, GATA5, GCSAM, GHRH, GOLGA6L4, GON4L, GPAT2, GPR17, GPRASP2, GRAMD1B, H2BW2, HAO2, HCCS, HCRTR2, HEPH, HHATL, HNF4A, HNRNPH3, HRG, HSPBP1, HTRA4, HUS1B,
IST1, KCNT1, KHDC3L, KIAA2012, KLHL33, KLHL9, KLK7, KRTAP13-4, LAPTM5, LIN7A, LMX1B, LNX2, LOC124905976, LPO, LRRC32, LRRC74B, LSM3, LST1, LYSET, MEP1A, MERTK, MIP, MMP3, MS4A14, MTNR1B,
MUC20, NANOS3, NEURL3, NEUROD2, NHLRC2, NOTCH2NLB, NSL1, NUGGC, ONECUT3, OR1R1, OR2J2, OR52A5, OR5H2, OR6B1, OR6C1, OTC, OTUD6A, OVCH1, PARP3, PATE2, PAX3, PAX5, PCDHAC2, PCDHGB5, PDYN,
PGLYRP2, PHGR1, PIK3R6, PIP, PITX2, PJA1, PLCH2, PLEK2, PLGLB1, PRM1, PRODH2, PRSS33, PTCD1, PTGIR, PTK6, PVRIG, PXDC1, RAB40B, RANBP17, RASSF10, RBM24, RHOG, RNASEK, RNF113B, ROMO1,
RPA4, RPL35, RPLP1, RPS27A, S100A14, SACK1G, SCGN, SCNN1D, SELENOI, SEPTIN10, SEPTIN7, SERINC4, SF3B6, SIDT1, SLC11A1, SLC22A11, SLC39A12, SLMAP, SMAD5, SOHLH1, SV2C, SYNE3, TAF7L, TAS2R3, TAS2R4,
TBX2, TCHHL1, TCP11, TLE7, TM4SF19, TMBIM1, TMEM14C, TMEM176A, TMEM178B, TMEM243, TMEM268, TMEM71, TMPRSS11A, TNR, TPPP3, TRIM77, TTC9B, TXLNB, U2AF1, UGT2A1, ULBP1, UNC45B, VCX3A, VXN, WNT2,
WRNIP1, XCL2, ZNF112, ZNF207, ZNF250, ZNF575, ZNF595, ZSCAN22, ZSWIM4
